CRCGN017_MCF10A.TP53.M_24H:J06
Homo sapiens, Harmonizome dataset Carcinogenome Chemical Perturbation Carcinogenicity Signatures

4-nitro-o-phenylenediamine 11.09 um perturbation at 24 h in MCF10A.TP53.M (Carcinogenome)

Set type: small molecule perturbation
Association: gene-small molecule perturbation associations by differential expression of gene following small molecule perturbation
Measurement: gene expression by L1000 assay

Increased expression (24):
HMOX1, TXNRD1, GNAI1, PPARG, RBP4, AGR2, FOS, HERC6, ABHD4, TRIM16, TP53I3, CAPN1, TRAK2, ALDH3A1, TIRAP, NQO1, PIR, STK16, MUC1, PITPNM1, ACBD3, NMRK1, WASHC3, LRP5

Decreased expression (19):
KRT14, DNAJA3, GRWD1, SCYL3, VDAC1, ISOC1, XPNPEP1, DUSP6, THAP11, PRPF4, HEATR1, CDC7, UBN1, PAQR4, TTI1, PPP2R5E, HMOX2, GRN, POLE2
